Gene set: CPC002 PC3 24H-papaverine hydrochloride-10.0
Species: Homo sapiens
Database: Enrichr library LINCS L1000 Chem Pert
Set type: genes differentially expressed after treatment with a drug or compound
Resource: https://clue.io/

Up-regulated or higher (25):
AHNAK, AKR1C1, APEH, ARID4B, ASPN, AURKA, CA14, CACNB2, CCDC144A, CCHCR1, CMPK1, DHRS12, DUSP22, F7, FAM13B, FAM149B1, GZMH, HAVCR1, HNRNPH2, IFNA2, NR0B2, NRG1, PLS1, RAD50, RAE1

Down-regulated or lower (12):
CCND1, CR2, DDX18, DICER1, DKFZP434A062, DNAH6, IER3IP1, ITCH, ITIH4, NIPSNAP1, NR2E3, RGS10
